Perturb_253_KD_USP18_SRP364866
Homo sapiens, Harmonizome dataset PerturbAtlas Signatures of Differentially Expressed Genes for Gene Perturbations

KD perturbation targeting USP18 in 7304.1 Skeletal muscle cell line cell line (Study accession: SRP364866) (PerturbAtlas)

Set type: gene perturbation
Association: gene-gene perturbation associations by differential expression of gene A following perturbation of gene B
Measurement: gene expression by RNA-seq

Increased expression (100):
SETD7, CNN3, ZNF106, CCN2, C1orf198, PACS2, PDLIM3, TNK2, HES6, TNNI1, EHD1, SIRT2, PLEKHB2, TRIM72, SSH1, GOPC, CHRNB1, CDKN1C, CDKN1A, CRIP2, EHBP1L1, SERPINF1, TNS1, BHLHE40, ZEB2,
METRNL, ERRFI1, MYOG, FURIN, GSN, PHLDB1, MYO18B, CCND1, CCND2, TSPAN9, MYH3, ARF4, DMPK, CLTB, CLU, INPPL1, SERP1, NUAK1, MYL11, MVP, CYB5R1, BCAR1, GOLGA2, BAX, CDV3,
ITGA6, EFHD2, MRAS, SSR3, SLC12A4, SERINC2, DVL3, KLF2, ADGRA2, AMIGO2, COL18A1, DSP, CHKB, CEMIP, JPT1, ADAM19, TNNT1, RIN2, ABLIM3, RAPGEF1, ATP10A, NCKAP5L, SLC4A2, CHRNA1, PHLDA3,
IGFBP7, LOC102724428, TNFRSF10B, ITPK1, LIMK1, MAPK8IP3, CCNY, IL32, PAPSS1, LMCD1, PRDX6, WARS1, SEMA7A, TIMP3, H3-3A, ALPK3, BIN1, FNDC5, EDIL3, CHN1, PBXIP1, HMOX1, PDCD4, USO1, RHOB

Decreased expression (100):
CENPI, CRACDL, TMT1A, PCLAF, SUV39H1, FIRRM, MUC1, LOC81691, PASK, HPCAL4, DEPDC1B, RNF168, SH2D6, CEP152, CENPH, RMI1, ITGB3BP, BRCA2, SGO1, C1orf21, NOTUM, HASPIN, PTGFR, VRK1, MMS22L,
AGTR1, MRPL36, GINS3, SOCS2, CNTRL, PTK2B, SPC25, DDIAS, BLM, APOBEC3B, ESCO2, ORC1, PSMC3IP, APOLD1, TPRKB, HELLS, ANGPT1, E2F2, E2F8, CDC7, TMEM97, CCDC15, CCDC18, ARHGEF39, NFIB,
LRRC20, CCDC77, FOS, PRIM1, ATRX, RFC5, GARS1, MCM8, IER3IP1, EME1, MTFR2, SFRP5, CDCA7, FAM111B, RMI2, ILF3, SKA1, XRCC2, LGALS13, CEP128, TRAIP, CTSV, TICRR, NEIL3, DSCC1,
DNA2, CDC25C, KIF18A, ERCC6L, DNAH5, KLHL23, SPIN4, NRGN, TEDC2, CEP44, RUMY2, SPTLC3, GALNT14, C18orf54, RAD51AP1, LCNL1, ARHGAP28, ERFE, CDCA7L, PTGDS, ALOX5AP, PNMT, SHMT1, SLC5A3, CENPL
